Organism: Homo sapiens
Source: Harmonizome dataset LINCS L1000 CMAP Chemical Perturbation Consensus Signatures
Set type: small molecule perturbation
Association: gene-small molecule associations by differential expression of gene following small molecule perturbation
Measurement: gene expression by L1000 assay

Increased expression (3):
MAMLD1, CD40, PCK2

Decreased expression (2):
- COPS7A (COP9 signalosome subunit 7A)
- E2F2 (E2F transcription factor 2)

Gene list: BRD-K58744164
